Organism: Homo sapiens
Source: Enrichr library LINCS L1000 Chem Pert
Set type: genes differentially expressed after treatment with a drug or compound
Resource: https://clue.io/

Up-regulated or higher (67):
- ADAP1 (ArfGAP with dual PH domains 1)
- ADCY9 (adenylate cyclase 9)
- ALG8 (ALG8 alpha-1,3-glucosyltransferase)
- ANKRD12 (ankyrin repeat domain 12)
- AOX1 (aldehyde oxidase 1)
- APMAP (adipocyte plasma membrane associated protein)
- ASB4 (ankyrin repeat and SOCS box containing 4)
- ASRGL1 (asparaginase and isoaspartyl peptidase 1)
- ATN1 (atrophin 1)
- ATP5PF (ATP synthase peripheral stalk subunit F6)
- BEX4 (brain expressed X-linked 4)
- BNIP3 (BCL2 interacting protein 3)
- BTF3P11 (basic transcription factor 3 pseudogene 11)
- CBLL1 (Cbl proto-oncogene like 1)
- CD81 (CD81 molecule)
- CEP104 (centrosomal protein 104)
- CEP97 (centrosomal protein 97)
- CLCNKB (chloride voltage-gated channel Kb)
- CTRB2 (chymotrypsinogen B2)
- EPB41L2 (erythrocyte membrane protein band 4.1 like 2)
- ESR1 (estrogen receptor 1)
- GPR137 (G protein-coupled receptor 137)
- GUF1 (GTP binding elongation factor GUF1)
- HTR5A (5-hydroxytryptamine receptor 5A)
- IFNA10 (interferon alpha 10)
- IL16 (interleukin 16)
- IREB2 (iron responsive element binding protein 2)
- ITGA7 (integrin subunit alpha 7)
- ITGB1BP1 (integrin subunit beta 1 binding protein 1)
- ITGB5 (integrin subunit beta 5)
- ITGB6 (integrin subunit beta 6)
- KCND3 (potassium voltage-gated channel subfamily D member 3)
- KDM4A (lysine demethylase 4A)
- KLHL9 (kelch like family member 9)
- L1CAM (L1 cell adhesion molecule)
- LOC100170939
- MEIS3P1 (Meis homeobox 3 pseudogene 1)
- METTL4 (methyltransferase 4, N6-adenosine)
- MLEC (malectin)
- MTHFD2 (methylenetetrahydrofolate dehydrogenase (NADP+ dependent) 2, methenyltetrahydrofolate cyclohydrolase)
- MTMR4 (myotubularin related protein 4)
- MTMR7 (myotubularin related protein 7)
- MVB12B (multivesicular body subunit 12B)
- NBR1 (NBR1 autophagy cargo receptor)
- NOC2L (NOC2 like nucleolar associated transcriptional repressor)
- NPRL3 (NPR3 like, GATOR1 complex subunit)
- NRXN2 (neurexin 2)
- PDE4DIP (phosphodiesterase 4D interacting protein)
- PDGFRL (platelet derived growth factor receptor like)
- PPARG (peroxisome proliferator activated receptor gamma)
- PPFIBP2 (PPFIB scaffold protein 2)
- PPP1R14B (protein phosphatase 1 regulatory inhibitor subunit 14B)
- PRPF4 (pre-mRNA splicing tri-snRNP complex factor PRPF4)
- PSMD10 (proteasome 26S subunit, non-ATPase 10)
- RBM15B (RNA binding motif protein 15B)
- RPAP1 (RNA polymerase II associated protein 1)
- RRP8 (ribosomal RNA processing 8)
- SLC27A3 (solute carrier family 27 member 3)
- TAF4 (TATA-box binding protein associated factor 4)
- TAPBPL (TAP binding protein like)
- TCF12 (transcription factor 12)
- TCF3 (transcription factor 3)
- TDRD3 (tudor domain containing 3)
- TM4SF1 (transmembrane 4 L six family member 1)
- UBR7 (ubiquitin protein ligase E3 component n-recognin 7)
- WSB1 (WD repeat and SOCS box containing 1)
- XK (X-linked Kx blood group antigen, Kell and VPS13A binding protein)

Down-regulated or lower (52):
ADCY2, COPE, CAPN10, COPZ2, TIMP2, IKBKB, SLC25A16, CASP3, CORO1A, COL5A3, H2AC11, BHLHE40, ATXN10, DNAJC22, COL10A1, CALM1, CDH2, GTF2H4, EEF1D, BDH2, ERG, KPLCE, ZMYM2, CEP83, GP9,
APOC4, CCND3, RSRP1, C6orf62, ADGRB3, CLN3, GGA1, KYAT3, PSG6, CMA1, FAS, BMP1, DEPDC5, COL16A1, AKT1, CYP1A1, PGRMC1, FAM149B1, NPR2, TOP2A, HMGCR, CADM4, NRIP1, ACRV1, CLSTN1,
ARHGAP25, DHRS2

Set: CPC016 NPC 24H-kn-93-10.0
